Ferulic acid_J82
Homo sapiens, Harmonizome dataset Tahoe Therapeutics Tahoe 100M Perturbation Atlas

Ferulic acid perturbation in J82 cell line (Tahoe Therapeutics)

Set type: drug perturbation
Association: gene-drug perturbation associations by differential expression of gene following drug perturbation
Measurement: gene expression by RNA-seq

Increased expression (100):
- TRIO (trio Rho guanine nucleotide exchange factor)
- NDRG1 (N-myc downstream regulated 1)
- SERPINE1 (serpin family E member 1)
- UGCG (UDP-glucose ceramide glucosyltransferase)
- MYH9 (myosin heavy chain 9)
- PLOD2 (procollagen-lysine,2-oxoglutarate 5-dioxygenase 2)
- IGFBP3 (insulin like growth factor binding protein 3)
- VEGFA (vascular endothelial growth factor A)
- FLNA (filamin A)
- ATP13A3 (ATPase 13A3)
- BHLHE40 (basic helix-loop-helix family member e40)
- PODXL (podocalyxin like)
- HSP90B1 (heat shock protein 90 beta family member 1)
- GAPDH (glyceraldehyde-3-phosphate dehydrogenase)
- ANXA2 (annexin A2)
- FTH1 (ferritin heavy chain 1)
- NUP58 (nucleoporin 58)
- ADM (adrenomedullin)
- SEC61A1 (SEC61 translocon subunit alpha 1)
- ANKRD11 (ankyrin repeat domain 11)
- PLEC (plectin)
- SPTBN1 (spectrin beta, non-erythrocytic 1)
- WSB1 (WD repeat and SOCS box containing 1)
- FLNB (filamin B)
- ACTN1 (actinin alpha 1)
- WAC (WW domain containing adaptor with coiled-coil)
- GBE1 (1,4-alpha-glucan branching enzyme 1)
- TSC22D2 (TSC22 domain family member 2)
- SMAD3 (SMAD family member 3)
- ABCA1 (ATP binding cassette subfamily A member 1)
- ANKRD10 (ankyrin repeat domain 10)
- UBA6 (ubiquitin like modifier activating enzyme 6)
- NFAT5 (nuclear factor of activated T cells 5)
- RICTOR (RPTOR independent companion of MTOR complex 2)
- NAV2 (neuron navigator 2)
- SEPTIN9 (septin 9)
- NCOR2 (nuclear receptor corepressor 2)
- RBPJ (recombination signal binding protein for immunoglobulin kappa J region)
- NCOA3 (nuclear receptor coactivator 3)
- TFG (trafficking from ER to golgi regulator)
- KMT2C (lysine methyltransferase 2C)
- ELL2 (elongation factor for RNA polymerase II 2)
- BRD2 (bromodomain containing 2)
- LOC112694756 (uncharaterized LOC112694756)
- SPAG9 (sperm associated antigen 9)
- PGK1 (phosphoglycerate kinase 1)
- ANKRD33B (ankyrin repeat domain 33B)
- HILPDA (hypoxia inducible lipid droplet associated)
- QKI (QKI, KH domain containing RNA binding)
- RAB1A (RAB1A, member RAS oncogene family)
- TPD52 (tumor protein D52)
- DENND4C (DENN domain containing 4C)
- RYBP (RING1 and YY1 binding protein)
- MARCHF6 (membrane associated ring-CH-type finger 6)
- HELZ (helicase with zinc finger)
- PABPC1 (poly(A) binding protein cytoplasmic 1)
- TPM3 (tropomyosin 3)
- RAB8B (RAB8B, member RAS oncogene family)
- PUM1 (pumilio RNA binding family member 1)
- ADAM9 (ADAM metallopeptidase domain 9)
- NOP58 (NOP58 ribonucleoprotein)
- FOXO3 (forkhead box O3)
- STC2 (stanniocalcin 2)
- RND3 (Rho family GTPase 3)
- ABTB2 (ankyrin repeat and BTB domain containing 2)
- DTNA (dystrobrevin alpha)
- AKAP12 (A-kinase anchoring protein 12)
- TRAM2 (translocation associated membrane protein 2)
- ESYT2 (extended synaptotagmin 2)
- RAD23B (RAD23 nucleotide excision repair protein B)
- MSN (moesin)
- POTEF (POTE ankyrin domain family member F)
- ADD1 (adducin 1)
- RBM39 (RNA binding motif protein 39)
- FGFR1 (fibroblast growth factor receptor 1)
- ERO1A (endoplasmic reticulum oxidoreductase 1 alpha)
- FBXO42 (F-box protein 42)
- RIOK3 (RIO kinase 3)
- MAP2K1 (mitogen-activated protein kinase kinase 1)
- CEP250 (centrosomal protein 250)
- ADARB1 (adenosine deaminase RNA specific B1)
- COL5A1 (collagen type V alpha 1 chain)
- DPM1 (dolichyl-phosphate mannosyltransferase subunit 1, catalytic)
- YEATS2 (YEATS domain containing 2)
- DLG1 (discs large MAGUK scaffold protein 1)
- MYH10 (myosin heavy chain 10)
- WDR45B (WD repeat domain 45B)
- PTPN14 (protein tyrosine phosphatase non-receptor type 14)
- KDM3A (lysine demethylase 3A)
- P4HB (prolyl 4-hydroxylase subunit beta)
- CBFA2T2 (CBFA2/RUNX1 partner transcriptional co-repressor 2)
- LENG8 (leukocyte receptor cluster member 8)
- UAP1 (UDP-N-acetylglucosamine pyrophosphorylase 1)
- SF3B1 (splicing factor 3b subunit 1)
- USP3 (ubiquitin specific peptidase 3)
- TRA2A (transformer 2 alpha homolog)
- CRIM1 (cysteine rich transmembrane BMP regulator 1)
- MICAL2 (microtubule associated monooxygenase, calponin and LIM domain containing 2)
- CXCL8 (C-X-C motif chemokine ligand 8)
- AGAP1 (ArfGAP with GTPase domain, ankyrin repeat and PH domain 1)

Decreased expression (100):
NALF1, CD44, EXT1, MT2A, DCBLD2, HLA-B, CENPF, TPT1, GLIS3, SMC4, ZBTB20, ASPH, TFPI, RBMS3, TOP2A, PHLDB2, YWHAB, AHNAK, DPYD, RAI14, RPS8, RPS6, ERBIN, HMGB1, DIAPH3,
OSMR, TUBB, UGGT2, ZCCHC7, FHIT, ABI3BP, MKI67, VIM, TXNRD1, ASPM, RAD51B, BRCA2, MAP1B, RPL26, RPL9, RPS24, PLSCR1, RPL35A, ADAMTS6, TMSB10, GOLGB1, LPP, PTPRK, EIF5B, CDK12,
MYL12B, SRGAP1, NABP1, STARD13, TUT7, HSPD1, LRMDA, ARPC5, GNB1, ZNF644, SCLT1, SUPT3H, RPLP2, NF1, SEMA3C, IFI16, PARVA, SCFD1, SCAF11, PARD3B, PRIM2, GCC2, HERC4, DEK, VEGFC,
PALM2AKAP2, ZEB2, TRIM56, SYNE2, EHBP1, ACTR2, CDC42BPA, SUMF1, SLIT2, LIMA1, RPL35, KHDRBS1, CSTF3, TAS2R14, WWOX, IMMP2L, COL4A2, NRG1, EXOC4, RHOBTB3, HMGN2, BOD1L1, RPL12, TBC1D5, NSRP1
